Perturbed factor: Stat6 (DataSet_11_153)
Organism: Mus musculus
Source: KnockTF
Method: differential expression after knockdown or knockout of a transcription factor or cofactor; direction is not given

Most changed genes, in the source's order (500):
Mcpt8 Retnla Ddx4 Hdc Fcer1a Tceal7 Gzmc Tmem26 Arg1 Prtn3 Mpo Ifitm1 Prg2 Srpx2 Cd200r3 Ctsg Cpa3 Il31ra Ppbp Il6 Shisa2 Scin Slc7a2 Slfn1 Cma1
Hp Mgl2 Kcnd3 Gzmg Cyp11a1 Plac8 Ly6i Slfn4 Rbp4 Ms4a4c Aldh1a2 Gzmd Tph1 Prg3 Ms4a2 Myb Pkp2 Ly6a Cd69 Il1rl1 Gzmb Ctsk Scn3a Pglyrp2 Mcpt2
Il18r1 Cldn11 Mgp Klrc1 Ocstamp Igsf3 Bex1 Lims2 Stfa2l1 Ifi44 Hemgn Aldh1a1 Alox15 Klrd1 Ear3 Camp Il1r2 Saa3 Ccl24 Gas1 Fbp1 Acp5 Cd7 Fpr2 Pglyrp1
Sell F7 Mcpt4 Epas1 Prkcq Ltf Ms4a3 Ifitm6 Slc6a13 Nfe2 Xcl1 Wfs1 Cd3d P2ry10 Ms4a4b Gdf3 Tfrc Iigp1 Lrg1 Gpr171 Pdcd1lg2 Ccl12 Prss28 F13a1 Dusp4
Vsig8 Ptprn Pla2g5 Olr1 Epx Flrt2 Cxcl3 Mx1 Pfn2 Slc36a2 Elane Ifit3 Rprm Gimap4 Neb Pla2g2e Itgax Klra7 Treml2 Olfm4 Prickle2 Mapk13 Fam124a Thy1 Ccl5
Ifit2 Lcn2 Ltb Gata2 Hspa1b Ctla2a Padi4 Ca6 Cd3g Serpine2 Ifit1 Cd8b1 Il18rap Myl10 Gzmf Gria3 Gbp6 Irf7 Cd34 Kcnq1 Tnfrsf9 Cd177 Il1b Mcpt1 Ifi27l2a
Ccr7 Pgm5 Fbxo32 Lhx2 Gem Myrf Gprc5b Clu Cxcl12 Rab27b Cd55 Stat6 F2r Ch25h Cfb Klrk1 Gp1ba Gpc1 Lancl3 Stfa3 Erg Kit Gimap9 Lipn Serpinb9b
Fpr1 Gpt2 Tacstd2 Angptl2 Ccr2 Apol8 Ffar4 Gpr174 Cacnb3 Abtb3 Mcf2l Hoxc8 Gimap6 Slc18a2 Ptgs2 Ms4a1 Adamts1 Isg20 Chchd10 Flt1 Mctp2 Serpinb1a S100a9 Rab37 Vcan
Tuba8 Sectm1a Dlg3 Ngp Trim29 Serpina3g Sh2d1a Flywch2 Eef1a2 Klhl30 Tesc Alox5 Cd2 Rab44 Aebp1 Pi4k2b Zbp1 Pttg1 4930481A15Rik Klra2 Cox6a2 Abca13 Atp1b1 Tmem40 Klf9
Txk Mboat1 Oasl2 Atp10d Hip1r Klrb1f Trem3 Aqp1 Clnk Hebp2 Fhod3 Hsh2d 2610507I01Rik Cxcl10 Poln BC147527 Gimap8 Ereg Ctsw Msx3 Fabp7 Emp2 Mcam Cd160 Rtp4
Slc22a19 Gfra2 Oasl1 Slamf1 Traf1 Tespa1 Plbd1 Ltb4r1 Cdh11 Nkg7 Igf2bp3 Slco3a1 Ly75 Oas3 Itga2b Tbx21 Tbc1d10c G530011O06Rik Rnf125 Prr5 Cxcr6 Maob Serpinb2 Coro2b Samt4
Slc6a4 Scara3 Hsph1 Emid1 Eya2 Rassf8 Mcpt-ps1 Slc22a3 Ifitm3 Pkdcc Il33 Cttn Gzma Gp1bb Cxcl9 Dcbld2 Sh3tc1 Ryr1 Cxcr2 Pdgfrb Dynap Ankrd55 C3 Cd79a Egr2
Ptger2 Cd27 Bhlhe40 Dcn Flrt3 Tcstv3 Krtap5-1 Hilpda Snca Cnn2 Ptprcap Prrx1 Btla Klrb1b Gnaz 4933417E11Rik Uhrf1 Crispld2 Ube2c Hs6st2 Rtkn Rpl39l Tnfsf14 H2-Ob Klra17
Slc2a3 Trem1 Olfml2b BC035044 Akr1b7 Osm Cryab Mogat2 Ankrd22 Mx2 9030619P08Rik Cdh2 Gm11346 Phldb2 Trib3 Il4 Lgi3 H2-Oa Sytl1 Bgn Dab2ip Ptgis Tmem158 Spc24 Soat2
AI504432 F3 Nedd4 Spn Dclk1 Cst7 Cblb Stat4 Luzp2 Rrm2 Spint2 Cd96 Ptgfrn Prkaa2 Upp1 Il1rl2 Oit3 Nup210 Dpp4 Ptgir Itih5 Icos Abcd2 Ccl2 BC030500
Sytl2 Defa3 2410124H12Rik Atp1a4 Fscn1 Batf3 Prl8a6 Shcbp1 Itgb7 Pla2g7 Cd38 Csf2 Efemp1 Gzme Psat1 Rab27a Clec4e Ppp1r1a Ccdc158 S100a8 Mmp13 Qpct Rhox4b Reck Tjp1
Igfbp6 Cmbl Fam174b Tspan5 Lsp1 Cd4 Asb2 Ppp1r3c Itgb8 Ckap2 Ctsl F2rl1 Slc25a31 Galnt15 Hrnr Gm8369 Tex9 4930444M15Rik Cd200 Pcdhb13 Matk Rdh12 Cxcl2 Gpr31b Tex101
Slc14a1 Afap1 Kitl Irf4 Ccl22 Cd300ld Thbs4 Cd24a Rhoc Trpc4 2610027K06Rik Mucl1 Pcolce Nrgn E130114P18Rik 1700012B09Rik Skap1 Mgll Rapsn Mmp19 Tspan7 Gatm Il6st Csrp3 Ak8
Serpinf1 F10 Cpb1 Fasl Sh3gl3 Il12b Arrdc4 Scd2 Ca8 Homer2 Coxfa4l3 Cyp1a2 Fgd6 Snai2 Ltbp1 Ift70b Timd7-ps Sdc1 Ccl4 Maoa 9130008F23Rik Myh3 Gja1 Trpc6 Lck
Gp5 Gata1 Phf21b Cdkn2a Ipcef1 Tnfsf10 Resp18 Col6a1 Nppc Grem2 Lypd6b Amz1 Ccnb2 Amer2 Asprv1 Slpi Cdc25c Il12rb1 Ptger3 Perp Pbk Slco4a1 Grb14 Nat3 Gimap1
